Set: SOX2 KD MOUSE GSE39771 CREEDSID GENE 1757
Species: Mus musculus
Database: Enrichr library TF Perturbations Followed by Expression
Study: GSE39771
Set type: genes differentially expressed after knockdown, knockout, mutation or overexpression of the named gene
Resource: http://www.ncbi.nlm.nih.gov/geo/

Up-regulated or higher (254):
Acta1, Actg1, Actn1, Actr2, Actr3, Akr1a1, Amotl2, Anxa2, Anxa3, Anxa5, Ap2m1, Ap2s1, Apoc1, Apoe, Aprt, Arpc1b, Arpc2, Arpc3, Ascl2, Atp5pb, Atp6ap2, Atp6v0d1, Atp6v0e, Atp6v1f, Atxn10,
B2m, B4galt1, Basp1, Bcap31, Bex1, Bex3, Bsg, Calcoco2, Cald1, Calm1, Calm2, Calr, Capns1, Ccn1, Ccn2, Ccng1, Cd164, Cd81, Cd9, Cdc34, Cdc42, Cdh1, Cdkn1a, Cdkn1c, Cebpb,
Cep170b, Chmp4b, Cited2, Ckb, Cks1b, Cldn4, Cldn7, Clic4, Cnih1, Cnn2, Col18a1, Col4a1, Col4a2, Cox5b, Cox6a1, Crip1, Crip2, Cs, Csrp1, Cst3, Cstb, Ctnna1, Ctsl, Cul4b, Cul7,
Cyba, Dag1, Ddb1, Degs1, Dusp1, Dusp9, Eef1a1, Eef1b2, Eef2, Efhd2, Ehd1, Emb, Fabp3, Fam43a, Fem1b, Fgfbp1, Fkbp9, Folr1, Fth1, Fxyd6, Gab1, Gabarapl2, Galk1, Gdi2, Gjb3,
Gjb5, Glrx5, Glud1, Gnb2, Gpx4, Grn, H19, H3f3b, Hacd1, Hat1, Hck, Hic2, Hmgb2, Hmgcs1, Hmgn5, Hmox1, Hnrnpk, Hsd17b11, Hspa1b, Hspa5, Hspa8, Hspb1, Dap, Id2, Igf2,
Igfbp3, Irx3, Jund, Klf6, Krt18, Krt19, Krt7, Krt8, Lamp1, Laptm4a, Larp4b, Lasp1, Lbr, Lefty1, Lgals1, Lgals3, Llgl2, Lrpap1, Lxn, Map1lc3b, Mbnl3, Mdh2, Mgat4b, MT2A, Psap,
Myadm, Myh9, Myl12a, Myl6, Mylpf, Ndfip1, Ndufa13, Ndufb11, Nme2, Nptn, NR1I4, Nrk, Orc6, P4hb, Pabir2, Pacsin2, Paics, Pawr, Pcolce, Pdgfa, Pdgfc, Pdia3, Peg3, Perp, Phlda2,
Plac1, Plin2, Plp2, Ppp1ca, Prr13, Prss8, Prtg, Ptgr1, Pttg1, Rab5a, Rabac1, Ran, Rap1b, Rbbp7, Rbms1, Reep5, Rhoa, Rhob, Rpl11, Rpl17, Rpl18a, Rpl23a, Rpl27a, Rpl35, Rpl39,
Rpl4, Rpl7, Rpl8, Rplp0, Rps10, Rps11, Rps15a, Rps24, Rps28, Rps29, S100a11, S100a6, Sct, Septin7, Septin9, Sfmbt2, Sh3bgrl3, Sin3b, Slc25a4, Slc2a1, Slc38a4, Smyd2, Snx17, Sparc, Sptan1,
Sqstm1, Ssr3, Tagln, Tagln2, Tax1bp3, Tbrg1, Tceal9, Tfap2c, Timm17a, Tjp1, Tma7, Tmbim6, Tmco1, Tmed2, Tmsb10, Tpm1, Tpm4, Tpt1, Tsc22d1, Tsen34, Tuba1a, Tubb6, Ubc, Uba52, Uqcrb,
Vcp, Vdac1, Ywhab, Ywhah

Down-regulated or lower (282):
Pgam1, Zic3, Uchl3, Tomm5, Dppa4, Ctnnbl1, Mycn, Pabpc4, Psmb6, Snrpe, Ldha, Trmt112, Mrpl22, Pfdn4, Eras, Chchd10, Ddx39b, Psmg1, Snu13, Rangrf, Mrpl45, Nedd4, Ifitm2, Nudc, Mkrn1,
Gnl3, Stmn1, Rrp1, Ptma, Trh, Rps27a, Pou5f1, Tuba1b, Tgif1, Cdk4, Nars1, Kpna2, Dmac1, Sgk1, Get3, Laptm4b, Cyc1, Spint2, Luc7l3, Kdm3a, Bzw2, Acadm, Prpf19, Dnajc7, Ccne1,
Ruvbl2, Gtsf1l, Rrp1b, Mif, URAHP, Serbp1, Dstn, Stmn2, Ubr5, Apex1, Bex4, Nanog, Cisd1, Pdzd4, Snhg3, Sinhcaf, Tmem131, Snrpg, Zscan10, Set, Skp1, Hmces, Tns3, Sfxn1, Trim28,
RPS4XP3, Odc1, Mars1, Rif1, Gsta4, Ttpa, Lyar, Nsun2, Klf9, Sap30, Morc1, Rbmxl1, Sod1, Cct5, Psma4, Fam98b, Eno1, Sumo2, Ndufs6, Pkm, Timm10, Snrpn, Eed, Dnajc8, Mrps12,
Srm, Gapdh, Tet1, Tuba4a, Noct, Ifitm1, Phb1, Psat1, Hsd17b14, Upp1, Ube2c, Tipin, Dnmt3b, Rsl24d1, Bax, Sarnp, Mtx1, Zfp42, Chchd2, Atp5mc1, Tars1, Fbl, Polr2i, Rpl36a, Rabggtb,
Samm50, Enah, Rpa2, Nop58, Ldhb, Otx2, Rnaseh2a, Hirip3, G3bp2, Lap3, Dpy30, Mrpl39, Ctbp2, Fblim1, Syce2, Ifitm3, L1td1, Anp32e, Nr0b1, Sugt1, Myrf, Rpl12, Noc4l, Nifk, Ak2,
Pdcd5, Rpl39l, Exosc7, Zbtb8a, Nop56, Ngdn, Pnp, Srsf5, Kdm5b, Zfp36l1, Mrpl24, Anp32a, Usp10, Slc7a3, Csrp2, Tomm6, Cox4i1, Tjp2, Gar1, Srsf9, Ruvbl1, Rcc2, Rfc5, Anp32b, Hsp90ab1,
Nolc1, Lmnb1, Tcl1, Clns1a, Rrp15, Manba, Klf2, Ina, H2ax, Spp1, Aldoa, Tdrd12, Snhg8, Eif3d, Tomm34, Ppa1, Sumo3, Uqcrc1, Jarid2, Stip1, Rpl10, Polr1c, Lsm3, Arid5b, Hnrnpf,
Uqcr11, Phc1, Cacybp, Rpp25l, Ppdpf, Rbm8a, Bend3, Rsl1d1, Atp5pf, Ptges3, Usp28, Ddt, Sox2, Sf3b5, Ier2, Prdx6, Nop10, Cyb5a, Igf2bp2, Klf4, Pbdc1, Banf1, Mrps24, Prps1, Snrpd2,
H2az1, Foxp1, Glul, Egr1, Rpl35a, Igfbp2, Pcolce2, Smpdl3b, Adh5, Senp3, Ooep, Fcf1, Spc24, Snrpf, Rps14, Wdr74, Mrpl42, Dnmt3l, Cdc5l, Atp5mf, Eif3g, Ccnd1, Rrp9, Dctpp1, Mybbp1a,
U2af1, Tdh, Exosc5, Ppp4c, Msh6, Gadd45a, Ajuba, Mettl5, Hmgb1, Ranbp1, Polr2h, Dkc1, Mtf2, Sars1, Srrt, Lrrc34, Pfdn6, Pabpn1, Hells, Cdk2ap1, Ppia, Dtymk, Bmp4, Rpp25, Hsph1,
Rbmxl2, Qdpr, Sf3a3, Sod2, Utf1, Tcf15, Emg1
